Gene set: CPC011 VCAP 24H-zeranol-10.0
Species: Homo sapiens
Database: Enrichr library LINCS L1000 Chem Pert
Set type: genes differentially expressed after treatment with a drug or compound
Resource: https://clue.io/

Up-regulated or higher (36):
ABHD2 ACSL5 ALG12 ARMCX6 ATF7IP B4GALT1 BAHD1 BAX CAST CEP135 CEP97 CPS1 FUBP1 GCAT GPR161 GYS1 HLF HLTF IGF2BP2 NPRL3 PLXNA1 PODNL1 PROS1 SIKE1 SLC22A1
SLC3A2 SSTR3 ZNF783 ZNF839 ZNHIT2 ZPBP ZRSR2 ZSCAN12 ZSCAN16 ZYX ZZEF1

Down-regulated or lower (32):
AKT1, ATP1B1, ATXN1, BMP3, CCDC86, CCDC91, COPS7B, COPS8, COPZ2, CXCR5, DCAF11, DSN1, ECPAS, HMOX1, ID3, INVS, ITPR3, JAG2, KDM4C, KLK10, LHX1, NENF, NOX4, NR0B1, NR0B2,
NRTN, PARD3, RBKS, RELB, RNF34, SLC27A3, TRPM3
